CPC004 HEPG2 6H-BRD-K36055864 (cycloheximide)-10.0
Homo sapiens, Enrichr library LINCS L1000 Chem Pert

Set type: genes differentially expressed after treatment with a drug or compound
Resource: https://clue.io/

Up-regulated or higher (55):
IGSF9B, CISD1, GTF2E2, OXSR1, PMS2P5, ADIPOR2, DHX40, ANKRD10, EVL, ADAMTS7, CRHR1, CA4, ARHGAP33, COLEC12, ACTN2, EED, ARFIP2, HIRA, APEH, CRHR2, GABRA4, FDFT1, UBQLN2, CARMIL1, KIF5B,
CBR3, CACNA1G, JPT2, ELAC2, EN1, UTP14A, ARID5B, SYK, PTPN6, ARHGAP28, CENPS, ARHGAP35, TPI1, HDAC6, CLDN7, EMC7, SMNDC1, BCAR3, FAM149B1, REEP5, KIF5C, CDC40, HNRNPAB, ARG2, DDX10,
AKR1B1, AQP1, TSKU, CASP6, UTP25

Down-regulated or lower (78):
ABI2, ADCY2, AGGF1, AP3S2, APOE, APOOL, ARSL, ASRGL1, B4GALT1, BCKDHB, BLOC1S1, BSPRY, BZW1, C2orf68, C3, CALM1, CBLB, CBLL1, CCL18, CCL5, CD7, CENPC, CEP104, CIZ1, CLASP2,
CLEC16A, CNOT3, COL11A2, CRY2, CRYBB1, CYP2W1, DHRS2, DICER1, DNAH3, DOCK6, DSG2, DTL, DUSP3, EIF1, ELAVL1, ELP4, EML3, ERAL1, FRS2, FRZB, GABRR2, GINS3, GNB1L, HEG1, HESX1,
HFE, HSP90B1, HSPH1, HUS1, IFI44L, IGHM, INF2, ING1, ITGA10, KAZN, KXD1, MAP2K2, MEIS3P1, MELK, MTMR7, NAXD, NBR1, NCR3, NREP, NUP85, OAZ2, PNLIPRP1, QTMAN, RBM15B, RFC2,
SCYL3, TM4SF1, ZNF586
